# AC-63-DM46_10uM

Organism: Homo sapiens
Source: Harmonizome dataset NIBR DRUG-seq U2OS MoA Box Gene Expression Profiles
Set type: drug perturbation
Association: gene-drug perturbation associations by differential expression of gene following drug perturbation
Measurement: gene expression by RNA-seq

Dose=10uM (Novartis, 3287)

Increased expression (2):
PPDPF, CST3

Decreased expression (3):
NFKBIA, XRRA1, CDC42BPA

Link: https://pubchem.ncbi.nlm.nih.gov/compound/3287
